Organism: Homo sapiens
Source: Enrichr library RNAseq Automatic GEO Signatures Human
Set type: genes differentially expressed between conditions of a GEO RNA-seq study

Up-regulated or higher (250):
ABCC2 AC009120.3 AC024592.12 ACCS ADTRP AGTRAP AKAP12 AKR7A2P1 AMPD3 ANKRD30B APH1B ARHGAP27 ASTN1 ATAD1 ATP1B1 ATXN3L AZIN2 B2M BACE1 BAGE2 BCL2L11 BEND3P1 BTN3A3 C16orf86 C21orf91
C3AR1 CALCOCO1 CATSPERH CCDC152 CCDC9B CCL2 CCL3 CCR10 CD163 CD209 CD226 CD68 CD86 CD96 CDC14B CDR1 CEACAM21 CENATAC CFH CFI CHAC1 CHCHD4P5 CLEC18C CLEC4A CLIP4
COMTD1 CRACR2A CSAG1 CSAG3 CTC-479C5.12 CTD-2311M21.2 CTSC CXCL8 CYP4A22 DDO DDX60L DEPP1 DOCK2 DRAM1 DRICH1 ECSCR EFEMP2 EGLN3 ELAPOR2 ERAP1 ESR1 F2R F2RL2 FAM111A FAM231D
FAM89B FAT4 FBXL9P FGF5 FMC1-LUC7L2 FMO5 FNBP1 GABRG2 GABRG3 GALE GBP1 GBP3 GOLGA6L5P GS1-600G8.4 HAVCR2 HCLS1 HDAC9 HLA-DPA1 HMGB1P3 HPSE HYDIN IFI30 IFI44 IGF2BP3 IL12RB1
IL13RA2 IL15 IL18 IL1RAPL1 IL1RN INPP5B INPP5D INTS4 IRS1 KAT6B KCNJ5-AS1 KLF3P1 LDOC1 LGALS9 LILRB2 LIN28B LPXN LSP1 MAGEA10 MAGEA11 MAGEA12 MAGEA2B MAGEA3 MAGEA4 MAGEA6
MAGEC2 MAP1LC3B MAPK13 MAPKAPK3 MGST1 MME MOB3C MPEG1 MR1 MSR1 MTMR9LP MVP NCF2 NF1P10 NKAIN4 NLRC5 OFCC1 OR8B5P ORAI3 OSBPL7 OVCH2 PAGE5 PANX1 PCDH17 PCDHB2
PDCD1LG2 PDGFC PDLIM1 PDP1 PGAP4 PHF2P2 PIK3CD PIM1 PINK1 PLEK POTEG PRKCH PRKG2 PROS1 PSMB8 PSMB9 PSORS1C1 PTPN6 PTPRB RAG1 RNF207 RP11-134E15.1 RP11-310H4.6 RP11-380G5.3 RP11-407P18.1
RP11-432M8.18 RP11-560A7.1 RP11-680E19.1 RP11-680L20.1 RP11-81B23.1 RP11-864I4.1 RP11-872D17.8 RP11-98J23.1 RP4-591B8.2 RPL29P2 RPL5P13 RPL9P8 RPS2P5 RPS6P16 SAMD8 SAMD9 SCIMP SERPINB1 SH3BP2 SIRPG SLAMF7 SLAMF8 SLC16A5 SLC25A24 SLC39A13
SLC7A14 SLC8A1 SLFN5 SMCO2 SNX18P3 SP100 SP110 SP140 SP140L SPAG16 SPAG4 SPOCD1 SRGN SSX2B STC1 STING1 SUCNR1 SYTL2 TBC1D2 TBC1D3C TCN2 TEC TENM1 TK2 TMEM179B
TNFAIP2 TRPV2 TSPOAP1 TSPYL4 UBE2L6 UGT2B7 USH2A VDAC2 VENTXP3 VWA5A VWDE XAGE1A XAGE1B ZBED3 ZNF177 ZNF254 ZNF256 ZNF43 ZNF485 ZNF573 ZNF597 ZNF607 ZNF717 ZNF737 ZNF91

Down-regulated or lower (250):
ABHD17C, AC092641.2, AC129778.2, ACO2, ACSL3, ACSS2, ADAM12, ADAM23, ADAMTS1, ADAMTS9, AIF1L, AKR1E2, ALDH1A3, AMMECR1, ANKRD34B, ANO4, APCDD1, ASPM, ATAD2, ATL1, ATP2A1, ATP5F1E, ATP5MC3, ATP6V0A4, B3GNT5,
B4GALNT3, BIRC5, BMP8B, C5, CACHD1, CADM3, CCT5P1, CD55, CDCA2, CDK14, CDK16, CEMIP, CENPF, CFAP210, CH17-333M13.1, CHST3, CICP4, CILP, CKAP2, CKAP2L, CKAP4, CLGN, CNKSR2, CNKSR3, CNTRL,
CPAP, CPE, CPS1, CPT1A, CPVL, CRADD, CSPG5, CSRP2, CTD-2192J16.17, CYC1, DGKE, DHCR7, DLG3, DNAJA4, DOK1, DPY19L1, DSCC1, EMILIN3, ENC1, ENO1P4, ENOX1, EPHB3, ERCC1, ERVMER34-1, FAM157A,
FAM184A, FAM184B, FBLN5, FBN2, FBXL21P, FBXO32, FBXO5, FGFR1, FHL1, FOXC1, FREM2, FRMD3, FSCN2, FYN, FZD6, GAL, GAPDHP66, GFRA1, GFUS, GNAZ, GPC1, GPD2, GSTT2B, GUCY1A1, GUCY1B1,
GUSBP9, H2AC16, H2AC21, H2BC18, H2BC4, H2BC5, H2BC7, H4C1, HJURP, HNRNPA3P6, HOXD13, HSPA4L, IGFBP2, IGFBP7, IGFBPL1, IL18R1, IQGAP3, ITGA6, ITGB1BP2, JAG1, JPH1, KANK1, KBTBD11, KBTBD11-OT1, KCNF1,
KCNG3, KIF16B, KIF4A, LAMA4, LAMC1, LDLRAD4, LIPE, LMNB2, LONRF2, LOXL3, LRAT, LRATD2, LRP3, LRP6, METTL8, MIA, MMP16, MPHOSPH9, MYBPC1, MYEF2, NCAPH, NDC80, NECAB3, NID2, NR4A1,
NTRK2, NUP210, NUSAP1, ODC1, OGN, OPRD1, OR8D4, OSBPL6, PALM2AKAP2, PBK, PCDH1, PCDH18, PCMTD2, PDCL3P4, PDE4B, PDGFA, PDIA4, PDIA6, PDLIM3, PELI1, PFKM, PHLDA1, PIEZO2, PKDCC, PKIG,
PLEKHH2, PLK2, PMP2, POC1B-GALNT4, PODXL2, POFUT1, POLA1, POLR2I, PRKAR2B, PSPH, PYGM, RAB4B, RAD21, RAD54B, REEP3, RIPK4, RMI1, RORB, RP1-152L7.5, RP11-1070B7.1, RP11-378I6.3, RP11-390P2.2, RP11-474G23.1, RP11-577H5.5, RP11-64B16.2,
RP11-651P23.4, RRBP1, RTN2, RYR1, SACS, SAMD5, SAPCD2, SCARA5, SEMA3B, SERPINA5, SERTAD4, SGO2, SH3BGR, SIPA1L2, SLC12A2, SLC16A9, SLC25A23, SLITRK6, SOD1, SOX8, SPARC, SPC25, SRL, SYCP2, TAF2,
TBC1D31, TCAF1, TCIM, TEX15, THRB, TMEM100, TMEM97, TMOD4, TNFAIP6, TOP2A, TRAF1, TRIB1, TRIM24, TSPAN13, TUBB2B, UBE2T, ULK2, UQCRFS1, USP37, USP53, UXS1, VCAN, ZBTB21, ZNF614, ZNF696

Set: Tumor-Infiltrating Mast Anti-Pd-1 Therapy GSE161351 1
Study: GSE161351
